# Increased Complexity Landscape Nsmce1 GSE113436 1

Organism: Mus musculus
Source: Enrichr library RNAseq Automatic GEO Signatures Mouse
Set type: genes differentially expressed between conditions of a GEO RNA-seq study

Up-regulated or higher (250):
2510002D24Rik 4930474N05Rik Abca1 AC139131.1 Acap2 Adamts7 Agap2 Aldh5a1 Amd-ps3 Amigo2 Ankrd13d Arhgap5 Arhgef25 Arl13b Asxl3 Atg3 Atp13a3 Atp1a3 Atp6v1a Baz2a Bbx Bcr Bicc1 Bltp3b Bsdc1
Btg3 Cand1 Cblb Cbx7 Ccbe1 Ccdc14 Ccdc50 Cd47 Cdk19 Cdkl2 Cdkn1a Celf5 Cemip Cep97 Ces2g Cfl2 Cggbp1 Chpt1 Cip2a Cldnd1 Clu Col18a1 Col8a1 Cpox Cpsf6
Cpt1a Crybg3 Csf2rb Csnk2a1-ps3 Dbn1 Dcbld2 Dclk2 Decr2 Dgcr8 Dglucy Dip2a Dlg1 Dnajc14 Dnmt3a Dppa2 Dppa4 Dpy19l1 Dtx3l Eif4g3 Elf2 Eml2 Entpd5 Epb41 Epb41l2 Esyt1
Fam162a Fbxl16 Fbxo30 Fgf7 Fhip1a Filip1l Fndc7 Fosl2 Frs2 Fstl1 Fstl3 Fyttd1 G2e3 Galnt4 Gbe1 Gdf5 Glipr1 Gm10401 Gm11847 Gm14416 Gm15452 Gm15542 Gm28437 Gm3194 Gm6563
Gm7910 Golgb1 Gpr157 Gprc5b Gsdmd Gsk3b Hdac2 Heca Hectd1 Heg1 Hey1 Hivep2 Hnrnph3 Ift88 Igf2bp2 Il6ra Jak2 Jam3 Jmjd1c Klhl22 Klhl23 Kpna1 L3mbtl3 Ldhb Lmln
Lrba Lrch3 Lrp4 Lrrc58 Macroh2a2 Magea8 Marcksl1 Mbtps2 Mcur1 Mdm2 Mex3d Mfrp Mmp9 Mn1 Ms4a4d Msrb3 Mx1 Myl6 Myo6 Myzap Naa50 Naaa Nbeal2 Nck2 Ncoa7
Ndufb4c Nectin3 Nemp1 Nfkbia Nfkbiz Nfyb Nos2 Npcd Nsmce1 Oas1a Osbpl11 Osbpl8 Papss2 Pcdh7 Pcdhb22 Pcdhgb6 Pcnp Pdia5 Peli2 Pfkfb3 Phldb2 Phtf1 Plekha1 Plpp6 Plxnb1
Poc1b Poglut1 Pou6f1 Ppp1r12a Ppp1r2 Primpol Prkdc Pros1 Ptn Pwwp3a Rabl3 Reep3 Retreg1 Rev3l Rgsl1 Rhox2h Rnf168 Rnf169 RP24-96N12.4 Rpl14-ps1 Rpl30-ps9 Sbsn Scamp5 Scarf2 Sec22a
Senp5 Serpina3n Setd7 Shank3 Sipa1 Sipa1l2 Sirt6 Slc1a3 Slc35e3 Slc47a1 Slc4a7 Slc60a2b Snrpn Snx4 Snx6 Spice1 Stard8 Strn3 Syt14 Tab2 Tbc1d23 Tet2 Tfam Tfg Tfrc
Timp3 Tmcc3 Tmem121 Tmem154 Tmem181a Tmem263 Tmem39a Tomm70a Tram1 Trp53inp1 Ubxn7 Uhrf2 Ulbp1 Usf3 Utrn Yeats2 Zbtb11 Zbtb4 Zfp1010 Zfp148 Zfp365 Zfp60 Zfp654 Zfp866 Zmym2

Down-regulated or lower (250):
3110070M22Rik, Actr1a, Adam22, Adamts20, Adamts5, Adamts1, Adcy1, Adh7, Agmo, Aimp1, Aldh18a1, Aldh1l1, Alox5ap, Aox3, Ap3b2, Aqp1, Arsg, Arxes2, Asns, Atf5, Bgn, Cadm1, Canx, Ccn2, Ccnd1, Cct4,
Cd34, Cdh26, Cdsn, Cep192, Cercam, Ces1d, Ces1f, Cfap43, Chdh, Chi3l1, Clk4, Cntn6, Col3a1, Col5a3, Col7a1, Cpped1, Crocc2, Csprs, Cuedc2, Cyba, Cyp2b13, Cyp3a41a, Dhcr24, Dlk1, Dpt,
Dyrk4, Ebp, Ecd, Egr1, Lbp, Elovl6, Eno3, Eps8, Fam237b, Fasn, Fer1l6, Fhl2, Fxyd5, Gap43, Gas7, Gcnt4, Glns-ps1, GM10040, Gm10476, Gm10705, Gm13230, Gm14434, Gm14438, Gm14648, Gm14654,
Gm16867, Gm17611, Gm2012, Gm2666, GM28285, Gm43110, Gm5591, Gm5884, Gm8127, Gm8494, Gm904, GM9747, Gm9794, GM9864, Gm9887, Got1, Gprc5a, Gprin3, Grem2, Grid1, Guf1, H2-M10.1, H2-T11-ps, H3c11, Havcr2,
Hes6, Hif1an, Hint1, Hmga1b, Hmgn3, Hs3st1, Hsd17b11, Hspa12a, Hvcn1, Idi1, Ifi47, Insig1, Irgm1, Islr, Itgbl1, Itln1, Jade2, Jag1, Jakmip3, Kcnmb2, Klhdc7a, Lepr, Lgals3bp, Lgalsl, Loxl1,
Lsm11, Mamstr, Masp1, Mat2b, Mdh1, Mfap5, Mgat1, Mrgpra4, Msmo1, Mtpap, Mup-ps24, Mvd, Myh14, Myof, Naip5, Napsa, Ndufb8, Necab1, Nedd9, Nid2, Nlrp4f, Nnmt, Npm1, Nrg1, Nsdhl,
Nxf3, Obscn, Ogn, P2ry14, Pabpc4, Patj, Pde1b, Pde5a, Pdk4, Pex13, Pgam1-ps2, Pgk1-rs7, Pianp, Pla2g7, Plb1, Plcb4, Pld4, Plekhs1, Postn, Ppp3cb, Prdx3, Prelp, Prss42, Psd4, Psmb10,
Psmg2, Ptgis, Rab1a, Rab3gap1, Rack1, Rdh10, Rftn2, Rgl1, Rgl3, Rmnd5b, Rnf130, RP23-145I16.3, Rps12, Rps13, Rps27a, Rps8-ps2, Rsph3b, Rtp4, Sar1b, Sardh, Scd1, Scn3a, Sec24a, Sema3a, Sema3g,
Septin8, Serpina3g, Serpina3i, Serpinb8, Serpinf1, Sfxn3, Spp1, Sgsm1, Skp1, Slc28a2, Slc36a1, Slc7a5, Snrnp25, Soat2, Acat2, Sod3, Sox6, Sp110, Spata13, Spn, Sqstm1, Ssr4, St6gal1, Stap2, Stn1, Styxl2,
Suclg2, Tbc1d9b, Tdrd9, Tenm4, Tgtp1, Tgtp2, Tmeff2, Tmem11, Tmem119, Tmem63c, Tnik, Tnip1, Trim30a, Trim30d, Trim8, Ttc17, Uqcrq, Usp20, Wdfy4, Xtbd1, Yy2, Zan, Zfp773

Study: GSE113436
